Set: Ulbp trap lowcd insertions cellsdoi, PMC4629278 (Table1)
Species: Homo sapiens
Database: Enrichr library Table Mining of CRISPR Studies
Study: PMC4629278
Set type: hits from tables of published CRISPR screens

Genes (23):
- ATF4 (activating transcription factor 4)
- C1GALT1C1 (C1GALT1 specific chaperone 1)
- CILK1 (ciliogenesis associated kinase 1)
- CRNKL1 (crooked neck pre-mRNA splicing factor 1)
- HSPA13 (heat shock protein family A (Hsp70) member 13)
- PIGB (phosphatidylinositol glycan anchor biosynthesis class B)
- PIGM (phosphatidylinositol glycan anchor biosynthesis class M)
- PIGO (phosphatidylinositol glycan anchor biosynthesis class O)
- PIGQ (phosphatidylinositol glycan anchor biosynthesis class Q)
- PIGV (phosphatidylinositol glycan anchor biosynthesis class V)
- PIGW (phosphatidylinositol glycan anchor biosynthesis class W)
- PMM2 (phosphomannomutase 2)
- PRDM10-DT (PRDM10 divergent transcript)
- RBM4 (RNA binding motif protein 4)
- RPS25 (ribosomal protein S25)
- SLC17A9 (solute carrier family 17 member 9)
- SLC35A1 (solute carrier family 35 member A1)
- SPCS1 (signal peptidase complex subunit 1)
- SPCS2 (signal peptidase complex subunit 2)
- ST3GAL2 (ST3 beta-galactoside alpha-2,3-sialyltransferase 2)
- TBC1D19 (TBC1 domain family member 19)
- ULBP1 (UL16 binding protein 1)
- ZNF236 (zinc finger protein 236)
